Organism: Homo sapiens
Source: Enrichr library LINCS L1000 Chem Pert
Set type: genes differentially expressed after treatment with a drug or compound
Resource: https://clue.io/

Up-regulated or higher (70):
- AGL (amylo-alpha-1,6-glucosidase and 4-alpha-glucanotransferase)
- ALCAM (activated leukocyte cell adhesion molecule)
- ASAH1 (N-acylsphingosine amidohydrolase 1)
- ATP1A2 (ATPase Na+/K+ transporting subunit alpha 2)
- BCHE (butyrylcholinesterase)
- BCL2A1 (BCL2 related protein A1)
- C1QTNF3 (C1q and TNF related 3)
- CERS6 (ceramide synthase 6)
- CFB (complement factor B)
- COL6A3 (collagen type VI alpha 3 chain)
- COMP (cartilage oligomeric matrix protein)
- CTSZ (cathepsin Z)
- CXCL5 (C-X-C motif chemokine ligand 5)
- DES (desmin)
- EEF1A2 (eukaryotic translation elongation factor 1 alpha 2)
- EIF2S3 (eukaryotic translation initiation factor 2 subunit gamma)
- EIF5A (eukaryotic translation initiation factor 5A)
- FABP4 (fatty acid binding protein 4)
- FKBP1B (FKBP prolyl isomerase 1B)
- FOLR1 (folate receptor alpha)
- GALNT7 (polypeptide N-acetylgalactosaminyltransferase 7)
- GM2A (ganglioside GM2 activator)
- GMDS (GDP-mannose 4,6-dehydratase)
- GNB5 (G protein subunit beta 5)
- GPC4 (glypican 4)
- GPD1L (glycerol-3-phosphate dehydrogenase 1 like)
- GPX3 (glutathione peroxidase 3)
- HGF (hepatocyte growth factor)
- HP (haptoglobin)
- HSD17B4 (hydroxysteroid 17-beta dehydrogenase 4)
- IDE (insulin degrading enzyme)
- ITGAV (integrin subunit alpha V)
- KCNH2 (potassium voltage-gated channel subfamily H member 2)
- LAGE3 (L antigen family member 3)
- LTBP3 (latent transforming growth factor beta binding protein 3)
- MAB21L2 (mab-21 like 2)
- MMP9 (matrix metallopeptidase 9)
- MT1M (metallothionein 1M)
- MXRA5 (matrix remodeling associated 5)
- NDNF (neuron derived neurotrophic factor)
- NMU (neuromedin U)
- NTS (neurotensin)
- OSBPL10 (oxysterol binding protein like 10)
- PALLD (palladin, cytoskeletal associated protein)
- PAPSS1 (3'-phosphoadenosine 5'-phosphosulfate synthase 1)
- PLN (phospholamban)
- POSTN (periostin)
- PRAME (PRAME nuclear receptor transcriptional regulator)
- PRKAR2B (protein kinase cAMP-dependent type II regulatory subunit beta)
- PTPRD (protein tyrosine phosphatase receptor type D)
- RAMP1 (receptor activity modifying protein 1)
- ROBO1 (roundabout guidance receptor 1)
- RUBCNL (rubicon like autophagy enhancer)
- SCD (stearoyl-CoA desaturase)
- SCNN1A (sodium channel epithelial 1 subunit alpha)
- SELENOW (selenoprotein W)
- SEMA3C (semaphorin 3C)
- SERPINE2 (serpin family E member 2)
- SERPINF1 (serpin family F member 1)
- SLC26A2 (solute carrier family 26 member 2)
- SLC39A8 (solute carrier family 39 member 8)
- SORD (sorbitol dehydrogenase)
- SRPX (sushi repeat containing protein X-linked)
- TBC1D9 (TBC1 domain family member 9)
- TMEM100 (transmembrane protein 100)
- TNNT1 (troponin T1, slow skeletal type)
- TPM2 (tropomyosin 2)
- TSPAN13 (tetraspanin 13)
- TUSC3 (tumor suppressor candidate 3)
- VWA8 (von Willebrand factor A domain containing 8)

Down-regulated or lower (125):
GNAS, CYP1B1, ADO, HERPUD1, IER3, BAMBI, TGIF1, CCN1, TUFT1, CRISP3, PTRH2, DNAJB1, JUN, XBP1, VGLL4, TLR4, CCNE2, PLK2, ETS2, SERPINB2, CEBPB, LOC388796, TIPARP, ISG20L2, CDKN1B,
INSIG1, RLF, NFKBIA, JMJD6, YRDC, RNF19B, NOP56, MED17, ID4, DUSP5, KLF6, GEMIN4, CXCL10, KLF10, BTG1, NXT1, COA1, SLC2A3, EDN1, FASTKD5, MCL1, CDCA4, PFKFB3, KAZN, GEM,
SLC38A2, RND3, RRS1, NOTCH2, FOXG1, ATF3, SPRY2, MAFF, HILPDA, IER2, ZFP36, KEAP1, GADD45B, TFAP2C, PROM1, KLHL21, AMOTL2, VEZF1, SGK1, AURKA, IFRD1, KRT15, MYBL1, GADD45A, HOXA5,
NOTCH2NLA, IL32, CD24, SERTAD2, EIF5, KDM3A, DUSP6, NEDD9, RAE1, PLAGL2, PTX3, DEPP1, KLF4, MYC, DDIT4, ZFP36L1, CCNB2, ZFP36L2, VEGFA, SIK1, PTGER4, SUV39H1, STX3, EGR2, MAT2A,
IER5, BYSL, PHLDA1, DUSP1, CDC25A, SOX9, HSPA6, KLF11, FBXL14, WEE1, HMOX1, EPHA2, RHOB, EIF4A1, NUP62, PHLDA2, ARL4C, JUNB, ADM, PPP1R15A, FOSL1, COIL, NDRG1, GABRP, TACSTD2

Gene set: LJP006 HS578T 3H-AZD-5438-10
